Organism: Homo sapiens
Source: Enrichr library HDSigDB Human 2021
Set type: gene signatures collected for Huntington's disease research
Resource: https://www.hdinhd.org/

Genes (243):
AATF, ACAT1, ADGRB3, ADK, AKAP6, AKT3, AMBRA1, ANK2, ANKUB1, ARHGAP18, ARHGEF33, ARL3, ARMC9, ASH1L, ASIC2, BRINP3, CACNA1A, CACNA1D, CACNA2D3, CACNB2, CADM2, CADPS, CALD1, CARMIL1, CDH12,
CERS6, CFAP251, CIT, CNTN1, CNTN4, CNTNAP2, COX10, CTDSP2, CTIF, CTNNA2, CTNND2, CWF19L2, DAAM1, DAB1, DACH1, DCC, DDR1, DGKB, DGKD, DIP2B, DIP2C, DLG2, DNAH2, DOK6, DPP6,
DRC8, DTNA, EML5, EPHA6, EPHB1, FAM76A, FARS2, FBXL17, FER, FGF12, FNBP1, FNBP4, FOXN3, FRMD4A, FRMD4B, FRMD5, FRS2, FTO, FZD3, GABRB3, GALK2, GALNT1, GALNT13, GIT2, GLT8D1,
GNAS, GPC6, GRIA1, GRID2, GRIK4, GRIP1, GRM7, GULP1, HDAC9, HIPK1, HNRNPLL, HS6ST3, IL1RAPL1, INSR, INVS, ITPKB, JAKMIP2, KCND2, KCNIP4, KCNQ5, KCTD16, KDM4C, KIF13B, KLF7, KLHL29,
KLHL3, KRIT1, LINGO2, LRP1B, LRRC4C, LRRC7, LRRTM4, LSAMP, MACROD2, MAML2, MAML3, MAPRE2, MCU, MDGA2, MEIS2, METAP1D, MMP16, MMS19, MOG, MPP7, MT-ATP6, MT-CO1, MT-CO2, MT-CO3, MT-CYB,
MT-ND1, MT-ND2, MT-ND3, MT-ND4, MT-ND4L, MT-ND5, MTUS2, MYO1D, MYO5A, NAV2, NBEA, NCAM1, NCAM2, NCOA2, NEDD4L, NEGR1, NFKB1, NKAIN2, NLGN1, NPHP4, NR3C2, NRG1, NRG3, NRXN1, NRXN3,
NSF, OLFM3, OPHN1, PBX1, PCDH9, PCLO, PDE4D, PDE6H, PHACTR1, PIKFYVE, PLCB1, PLCB4, PLXNA4, PPP1R12A, PRKAG2, PSD3, PSMD11, PTPRD, PTPRM, PURA, RAB10, RAPGEF1, RASGRF1, RBFOX1, RBM6,
RFX4, RGS12, RGS22, RMDN1, RNF114, RNF152, ROBO1, ROBO2, RREB1, SEMA6D, SETD4, SGCZ, SH3GLB1, SHISA9, SHROOM3, SLC24A2, SLC4A4, SLTM, SMYD3, SNTG1, SOBP, SOX5, SOX6, SPARCL1, SPATA13,
SPATA17, SPOCK1, SPOCK3, SPTAN1, SRPK2, SSBP2, ST3GAL6, STOX2, SYBU, SYNPR, SYT11, TBC1D32, TBC1D5, TENM2, THRB, TIMP3, TJP2, TMED9, TMEM108, TMEM178B, TMEM67, TMX4, TNIK, TPM1, TRPC1,
TTC14, UBE2E2, UBE2W, UBXN2B, UNC79, UPF3B, USP24, USP34, WARS2, WDFY3, WDR17, WDR7, XYLT1, ZC3H12C, ZFAND4, ZFAND5, ZNF385B, ZNF652

Set: Genes Up-Regulated In Ciliated Ependymal Cells Of zQ175DN Vs WT PMID32681824
Study: PMID:32681824
